Delamanid_Hs 766T
Homo sapiens, Harmonizome dataset Tahoe Therapeutics Tahoe 100M Perturbation Atlas

Delamanid perturbation in Hs 766T cell line (Tahoe Therapeutics)

Set type: drug perturbation
Association: gene-drug perturbation associations by differential expression of gene following drug perturbation
Measurement: gene expression by RNA-seq

Increased expression (100):
- FLNB (filamin B)
- FTH1 (ferritin heavy chain 1)
- TMSB4X (thymosin beta 4 X-linked)
- PLEC (plectin)
- MYH9 (myosin heavy chain 9)
- FLNA (filamin A)
- SMAD3 (SMAD family member 3)
- PODXL (podocalyxin like)
- AHNAK (AHNAK nucleoprotein)
- IGFBP6 (insulin like growth factor binding protein 6)
- HSPG2 (heparan sulfate proteoglycan 2)
- BCL2L1 (BCL2 like 1)
- EHBP1L1 (EH domain binding protein 1 like 1)
- RPL7A (ribosomal protein L7a)
- PTMA (prothymosin alpha)
- MYOF (myoferlin)
- NAV2 (neuron navigator 2)
- FN1 (fibronectin 1)
- BHLHE40 (basic helix-loop-helix family member e40)
- SRRM2 (serine/arginine repetitive matrix 2)
- CALR (calreticulin)
- MEGF6 (multiple EGF like domains 6)
- EEF2 (eukaryotic translation elongation factor 2)
- ADM (adrenomedullin)
- SF3A1 (splicing factor 3a subunit 1)
- PALM2AKAP2 (PALM2 and AKAP2 fusion)
- EMP1 (epithelial membrane protein 1)
- ACTG1 (actin gamma 1)
- RPL4 (ribosomal protein L4)
- APP (amyloid beta precursor protein)
- LAMA5 (laminin subunit alpha 5)
- YWHAZ (tyrosine 3-monooxygenase/tryptophan 5-monooxygenase activation protein zeta)
- TMSB10 (thymosin beta 10)
- CAPRIN2 (caprin family member 2)
- MPRIP (myosin phosphatase Rho interacting protein)
- SLC6A6 (solute carrier family 6 member 6)
- NTSR1 (neurotensin receptor 1)
- EIF4H (eukaryotic translation initiation factor 4H)
- HLA-B (major histocompatibility complex, class I, B)
- ITGA3 (integrin subunit alpha 3)
- PCDH1 (protocadherin 1)
- PPP1R15A (protein phosphatase 1 regulatory subunit 15A)
- PRELID2 (PRELI domain containing 2)
- AHNAK2 (AHNAK nucleoprotein 2)
- EPB41L1 (erythrocyte membrane protein band 4.1 like 1)
- HLA-C (major histocompatibility complex, class I, C)
- ZMIZ1 (zinc finger MIZ-type containing 1)
- BLCAP (BLCAP apoptosis inducing factor)
- RPL23 (ribosomal protein L23)
- AMOTL1 (angiomotin like 1)
- CEP250 (centrosomal protein 250)
- JAG1 (jagged canonical Notch ligand 1)
- POLR2A (RNA polymerase II subunit A)
- NCOR2 (nuclear receptor corepressor 2)
- RPL3 (ribosomal protein L3)
- KIAA1217 (KIAA1217)
- COL17A1 (collagen type XVII alpha 1 chain)
- MKI67 (marker of proliferation Ki-67)
- RPL12 (ribosomal protein L12)
- TSPAN3 (tetraspanin 3)
- OSMR (oncostatin M receptor)
- CDH11 (cadherin 11)
- ANO1 (anoctamin 1)
- PRRC2C (proline rich coiled-coil 2C)
- NPM1 (nucleophosmin 1)
- EIF3D (eukaryotic translation initiation factor 3 subunit D)
- ZC3H13 (zinc finger CCCH-type containing 13)
- PLEKHG5 (pleckstrin homology and RhoGEF domain containing G5)
- SH3PXD2A (SH3 and PX domains 2A)
- RPL19 (ribosomal protein L19)
- SLCO4A1 (solute carrier organic anion transporter family member 4A1)
- EPHA2 (EPH receptor A2)
- TNS4 (tensin 4)
- DHRS3 (dehydrogenase/reductase 3)
- HSPA8 (heat shock protein family A (Hsp70) member 8)
- C1D (C1D nuclear receptor corepressor)
- DOCK5 (dedicator of cytokinesis 5)
- YBX1 (Y-box binding protein 1)
- KRT17 (keratin 17)
- MICAL2 (microtubule associated monooxygenase, calponin and LIM domain containing 2)
- EIF2S2 (eukaryotic translation initiation factor 2 subunit beta)
- SEPTIN9 (septin 9)
- SOX13 (SRY-box transcription factor 13)
- TBC1D22A (TBC1 domain family member 22A)
- LAMC2 (laminin subunit gamma 2)
- TPM3 (tropomyosin 3)
- SDC4 (syndecan 4)
- IL1RAPL1 (interleukin 1 receptor accessory protein like 1)
- TMED9 (transmembrane p24 trafficking protein 9)
- BCAR3 (BCAR3 adaptor protein, NSP family member)
- QSOX1 (quiescin sulfhydryl oxidase 1)
- MYO10 (myosin X)
- SUPT5H (SPT5 homolog, DSIF elongation factor subunit)
- ARFGAP1 (ARF GTPase activating protein 1)
- EIF4A2 (eukaryotic translation initiation factor 4A2)
- RASA3 (RAS p21 protein activator 3)
- EIF4B (eukaryotic translation initiation factor 4B)
- TINAGL1 (tubulointerstitial nephritis antigen like 1)
- KCNMA1 (potassium calcium-activated channel subfamily M alpha 1)
- MAP4K4 (mitogen-activated protein kinase kinase kinase kinase 4)

Decreased expression (100):
- NDRG1 (N-myc downstream regulated 1)
- GAPDH (glyceraldehyde-3-phosphate dehydrogenase)
- LDHA (lactate dehydrogenase A)
- ENO1 (enolase 1)
- CD55 (CD55 molecule (Cromer blood group))
- ERO1A (endoplasmic reticulum oxidoreductase 1 alpha)
- HSPA5 (heat shock protein family A (Hsp70) member 5)
- PGK1 (phosphoglycerate kinase 1)
- GOLGA4 (golgin A4)
- MEF2A (myocyte enhancer factor 2A)
- SCD (stearoyl-CoA desaturase)
- HSP90B1 (heat shock protein 90 beta family member 1)
- TIMP3 (TIMP metallopeptidase inhibitor 3)
- CANX (calnexin)
- STC1 (stanniocalcin 1)
- SEC31A (SEC31 homolog A, COPII component)
- ATP1B1 (ATPase Na+/K+ transporting subunit beta 1)
- SQLE (squalene epoxidase)
- DSTN (destrin, actin depolymerizing factor)
- PDIA3 (protein disulfide isomerase family A member 3)
- RBPJ (recombination signal binding protein for immunoglobulin kappa J region)
- PHLDA1 (pleckstrin homology like domain family A member 1)
- FNDC3B (fibronectin type III domain containing 3B)
- PLS3 (plastin 3)
- GPRC5A (G protein-coupled receptor class C group 5 member A)
- CAV1 (caveolin 1)
- ZNF292 (zinc finger protein 292)
- NAMPT (nicotinamide phosphoribosyltransferase)
- TAGLN2 (transgelin 2)
- NFAT5 (nuclear factor of activated T cells 5)
- PKM (pyruvate kinase M1/2)
- ARL6IP1 (ARL6 interacting reticulophagy regulator 1)
- RPS13 (ribosomal protein S13)
- RBM39 (RNA binding motif protein 39)
- RPLP0 (ribosomal protein lateral stalk subunit P0)
- COPB1 (coat protein complex I subunit beta 1)
- RAI14 (retinoic acid induced 14)
- UBE2H (ubiquitin conjugating enzyme E2 H)
- SAMD9 (sterile alpha motif domain containing 9)
- XPO1 (exportin 1)
- TRAM1 (translocation associated membrane protein 1)
- WASF2 (WASP family member 2)
- SQSTM1 (sequestosome 1)
- PDE4D (phosphodiesterase 4D)
- AKAP9 (A-kinase anchoring protein 9)
- MYADM (myeloid associated differentiation marker)
- RPL21 (ribosomal protein L21)
- RIOK3 (RIO kinase 3)
- NR3C1 (nuclear receptor subfamily 3 group C member 1)
- PFN1 (profilin 1)
- TMEM123 (transmembrane protein 123)
- CSDE1 (cold shock domain containing E1)
- ARID4B (AT-rich interaction domain 4B)
- BNIP3L (BCL2 interacting protein 3 like)
- ANKIB1 (ankyrin repeat and IBR domain containing 1)
- HERC3 (HECT and RLD domain containing E3 ubiquitin protein ligase 3)
- JMJD1C (jumonji domain containing 1C)
- TAX1BP1 (Tax1 binding protein 1)
- S100A9 (S100 calcium binding protein A9)
- S100A6 (S100 calcium binding protein A6)
- ARF4 (ARF GTPase 4)
- HLA-E (major histocompatibility complex, class I, E)
- LMAN1 (lectin, mannose binding 1)
- FNDC3A (fibronectin type III domain containing 3A)
- DENND4C (DENN domain containing 4C)
- TXNIP (thioredoxin interacting protein)
- CAMK2D (calcium/calmodulin dependent protein kinase II delta)
- RICTOR (RPTOR independent companion of MTOR complex 2)
- QKI (QKI, KH domain containing RNA binding)
- RTN3 (reticulon 3)
- SRP54 (signal recognition particle 54)
- BIRC6 (baculoviral IAP repeat containing 6)
- IRF2BP2 (interferon regulatory factor 2 binding protein 2)
- ZCCHC7 (zinc finger CCHC-type containing 7)
- TFG (trafficking from ER to golgi regulator)
- SDCBP (syndecan binding protein)
- ESYT2 (extended synaptotagmin 2)
- STAT3 (signal transducer and activator of transcription 3)
- PTPN14 (protein tyrosine phosphatase non-receptor type 14)
- RPL5 (ribosomal protein L5)
- TGM2 (transglutaminase 2)
- ELF2 (E74 like ETS transcription factor 2)
- SLC2A3 (solute carrier family 2 member 3)
- IFIT2 (interferon induced protein with tetratricopeptide repeats 2)
- RPL27A (ribosomal protein L27a)
- DDX60 (DExD/H-box helicase 60)
- UBE2V1 (ubiquitin conjugating enzyme E2 V1)
- SPINK5 (serine peptidase inhibitor Kazal type 5)
- DPYD (dihydropyrimidine dehydrogenase)
- PRRC1 (proline rich coiled-coil 1)
- ZMYND8 (zinc finger MYND-type containing 8)
- SPAG9 (sperm associated antigen 9)
- PDIA6 (protein disulfide isomerase family A member 6)
- RPS21 (ribosomal protein S21)
- CBFA2T2 (CBFA2/RUNX1 partner transcriptional co-repressor 2)
- RPS8 (ribosomal protein S8)
- ITCH (itchy E3 ubiquitin protein ligase)
- MBNL1 (muscleblind like splicing regulator 1)
- LNPEP (leucyl and cystinyl aminopeptidase)
- TAPBP (TAP binding protein)
